Set: BRD-K22496535
Species: Homo sapiens
Database: Harmonizome dataset LINCS L1000 CMAP Chemical Perturbation Consensus Signatures
Set type: small molecule perturbation
Association: gene-small molecule associations by differential expression of gene following small molecule perturbation
Measurement: gene expression by L1000 assay

Increased expression (11):
- MAT2A (methionine adenosyltransferase 2A)
- LTBP1 (latent transforming growth factor beta binding protein 1)
- GLI1 (GLI family zinc finger 1)
- ZNF710 (zinc finger protein 710)
- ATP12A (ATPase H+/K+ transporting non-gastric alpha2 subunit)
- ARR3 (arrestin 3)
- THSD7A (thrombospondin type 1 domain containing 7A)
- MX2 (MX dynamin like GTPase 2)
- FRYL (FRY like transcription coactivator)
- LYZL6 (lysozyme like 6)
- MTA1 (metastasis associated 1)

Decreased expression (33):
- HSPA8 (heat shock protein family A (Hsp70) member 8)
- BEAN1 (brain expressed associated with NEDD4 1)
- FXR1 (FMR1 autosomal homolog 1)
- PNKP (polynucleotide kinase 3'-phosphatase)
- RS1 (retinoschisin 1)
- ADRB1 (adrenoceptor beta 1)
- GSTZ1 (glutathione S-transferase zeta 1)
- PCDHGB4 (protocadherin gamma subfamily B, 4)
- POU6F2 (POU class 6 homeobox 2)
- RBM34 (RNA binding motif protein 34)
- CDKL1 (cyclin dependent kinase like 1)
- GRIA3 (glutamate ionotropic receptor AMPA type subunit 3)
- USP13 (ubiquitin specific peptidase 13)
- NSA2 (NSA2 ribosome biogenesis factor)
- HSPB3 (heat shock protein family B (small) member 3)
- ADARB2 (adenosine deaminase RNA specific B2 (inactive))
- PSMD2 (proteasome 26S subunit ubiquitin receptor, non-ATPase 2)
- MYH8 (myosin heavy chain 8)
- B3GAT1 (beta-1,3-glucuronyltransferase 1)
- DAP3 (death associated protein 3)
- FLT3LG (fms related receptor tyrosine kinase 3 ligand)
- CLPX (caseinolytic mitochondrial matrix peptidase chaperone subunit X)
- PCDH11X (protocadherin 11 X-linked)
- NEB (nebulin)
- FEZF2 (FEZ family zinc finger 2)
- EIF3H (eukaryotic translation initiation factor 3 subunit H)
- RCAN3 (regulator of calcineurin 3)
- TOR1A (torsin family 1 member A)
- PPP1R2 (protein phosphatase 1 regulatory inhibitor subunit 2)
- GMFG (glia maturation factor gamma)
- HINT1 (histidine triad nucleotide binding protein 1)
- MYBPH (myosin binding protein H)
- CHD2 (chromodomain helicase DNA binding protein 2)
